# Vinblastine (sulfate)_Hs 766T

Organism: Homo sapiens
Source: Harmonizome dataset Tahoe Therapeutics Tahoe 100M Perturbation Atlas
Set type: drug perturbation
Association: gene-drug perturbation associations by differential expression of gene following drug perturbation
Measurement: gene expression by RNA-seq

Vinblastine (sulfate) perturbation in Hs 766T cell line (Tahoe Therapeutics)

Increased expression (100):
- LMO7 (LIM domain 7)
- INTS6 (integrator complex subunit 6)
- EXT1 (exostosin glycosyltransferase 1)
- PDE4D (phosphodiesterase 4D)
- HIVEP2 (HIVEP zinc finger 2)
- KCNMA1 (potassium calcium-activated channel subfamily M alpha 1)
- JMJD1C (jumonji domain containing 1C)
- MBNL2 (muscleblind like splicing regulator 2)
- HMGA2 (high mobility group AT-hook 2)
- PTK2 (protein tyrosine kinase 2)
- HERC4 (HECT and RLD domain containing E3 ubiquitin protein ligase 4)
- MYOF (myoferlin)
- EFNA5 (ephrin A5)
- TRIO (trio Rho guanine nucleotide exchange factor)
- HSP90B1 (heat shock protein 90 beta family member 1)
- DSCAM (DS cell adhesion molecule)
- GBE1 (1,4-alpha-glucan branching enzyme 1)
- PICALM (phosphatidylinositol binding clathrin assembly protein)
- ASPH (aspartate beta-hydroxylase)
- RBM39 (RNA binding motif protein 39)
- RAI14 (retinoic acid induced 14)
- NAV2 (neuron navigator 2)
- ZSWIM6 (zinc finger SWIM-type containing 6)
- AOPEP (aminopeptidase O (putative))
- FNIP1 (folliculin interacting protein 1)
- VCL (vinculin)
- HIVEP1 (HIVEP zinc finger 1)
- ESYT2 (extended synaptotagmin 2)
- IFI44L (interferon induced protein 44 like)
- ABTB2 (ankyrin repeat and BTB domain containing 2)
- HIVEP3 (HIVEP zinc finger 3)
- RIGI (RNA sensor RIG-I)
- MACF1 (microtubule actin crosslinking factor 1)
- RASAL2 (RAS protein activator like 2)
- BCAR3 (BCAR3 adaptor protein, NSP family member)
- NRIP1 (nuclear receptor interacting protein 1)
- PALM2AKAP2 (PALM2 and AKAP2 fusion)
- ANKHD1 (ankyrin repeat and KH domain containing 1)
- CRIM1 (cysteine rich transmembrane BMP regulator 1)
- DST (dystonin)
- PDLIM5 (PDZ and LIM domain 5)
- ATXN1 (ataxin 1)
- INPP4B (inositol polyphosphate-4-phosphatase type II B)
- CSNK1A1 (casein kinase 1 alpha 1)
- HSPA5 (heat shock protein family A (Hsp70) member 5)
- PPP6R3 (protein phosphatase 6 regulatory subunit 3)
- SQSTM1 (sequestosome 1)
- UTRN (utrophin)
- TTC3 (tetratricopeptide repeat domain 3)
- SLC5A3 (solute carrier family 5 member 3)
- ASAP1 (ArfGAP with SH3 domain, ankyrin repeat and PH domain 1)
- KLF5 (KLF transcription factor 5)
- NSMCE2 (NSE2 SUMO ligase component of SMC5/6 complex)
- VTI1A (vesicle transport through interaction with t-SNAREs 1A)
- ANO6 (anoctamin 6)
- ARID1B (AT-rich interaction domain 1B)
- ZFAND3 (zinc finger AN1-type containing 3)
- IMMP2L (inner mitochondrial membrane peptidase subunit 2)
- RNF220 (ring finger protein 220)
- RABGEF1 (RAB guanine nucleotide exchange factor 1)
- DNAJC3 (DnaJ heat shock protein family (Hsp40) member C3)
- ZCCHC7 (zinc finger CCHC-type containing 7)
- IFI16 (interferon gamma inducible protein 16)
- RBMS3 (RNA binding motif single stranded interacting protein 3)
- APBB2 (amyloid beta precursor protein binding family B member 2)
- PLS3 (plastin 3)
- UBAP2 (ubiquitin associated protein 2)
- SMC5 (structural maintenance of chromosomes 5)
- TOP1 (DNA topoisomerase I)
- TSC22D1 (TSC22 domain family member 1)
- PRKCA (protein kinase C alpha)
- MTSS1 (MTSS I-BAR domain containing 1)
- ASXL1 (ASXL transcriptional regulator 1)
- SMAD3 (SMAD family member 3)
- SVIL (supervillin)
- SP100 (SP100 nuclear body protein)
- DGKH (diacylglycerol kinase eta)
- HDAC9 (histone deacetylase 9)
- IPO7 (importin 7)
- AGO2 (argonaute RISC catalytic component 2)
- ERRFI1 (ERBB receptor feedback inhibitor 1)
- ZC3HAV1 (zinc finger CCCH-type containing, antiviral 1)
- IARS1 (isoleucyl-tRNA synthetase 1)
- PSD3 (pleckstrin and Sec7 domain containing 3)
- FMNL2 (formin like 2)
- FNDC3B (fibronectin type III domain containing 3B)
- GPHN (gephyrin)
- AKAP13 (A-kinase anchoring protein 13)
- CD44 (CD44 molecule (IN blood group))
- GRB10 (growth factor receptor bound protein 10)
- MTAP (methylthioadenosine phosphorylase)
- BRIP1 (BRCA1 interacting DNA helicase 1)
- RERE (arginine-glutamic acid dipeptide repeats)
- SPECC1L (sperm antigen with calponin homology and coiled-coil domains 1 like)
- ARHGEF28 (Rho guanine nucleotide exchange factor 28)
- SIK3 (SIK family kinase 3)
- STAU1 (staufen double-stranded RNA binding protein 1)
- LCORL (ligand dependent nuclear receptor corepressor like)
- ECPAS (Ecm29 proteasome adaptor and scaffold)
- FOXO1 (forkhead box O1)

Decreased expression (100):
FLNB, NDRG1, TIMP3, CLU, LDHA, POTEF, CD55, B2M, STC1, PHLDB2, MT2A, PGK1, TMSB10, ENO1, HSPG2, BCL2L1, ITGA2, MEF2A, SQLE, RPS3, KRT17, LOC112694756, EPHA2, FTH1, FOSL1,
RPS6, RPS8, NRG1, ITGA6, RPL37, CYB5R3, EFHD2, HSD17B2, IGF2, TGM2, RPS17, PLEC, HSP90AB1, CEMIP, IL1RAPL1, SCD, RPS12, SULF1, DKK1, KISS1, ITGBL1, IGFBP4, LIMA1, LRRFIP1, CSNK1E,
IGFBP6, KRT6A, PTPN13, OSMR, PODXL, HLA-A, CSDE1, ERO1A, PPDPF, PFN1, TPM3, TAGLN2, RPL21, CAPN2, SYNJ2, LAMA5, RPL9, IFITM1, RPL31, DSG2, SH3BGRL3, S100A11, ANXA11, RPS14, TOP2A,
WASF2, S100A2, S100A10, RPS5, ACBD3, PLAT, HMGA1, HSPD1, SOX7, RPS2, KTN1, PHLDA1, TMSB4X, MMP14, PTTG1IP, THOC2, TINAGL1, FSCN1, CD59, RACK1, SHC1, KRT14, ENO2, RPS27, YBX1
